Set: CPC013 NEU 24H-BRD-K96704748-10.0
Species: Homo sapiens
Database: Enrichr library LINCS L1000 Chem Pert
Set type: genes differentially expressed after treatment with a drug or compound
Resource: https://clue.io/

Up-regulated or higher (94):
ADAMTS8, ADH5, AHCYL2, AK4, AKTIP, ALDOC, ANAPC5, AOX1, APOBEC3A, APOBEC3B, ARHGEF3, ARID4B, ASGR2, ASMTL, ASPN, ATN1, ATP8B2, AURKA, BAZ2A, BECN1, BLOC1S1, BMAL1, CACNA1G, CCR9, CD247,
CD4, CDKN2D, CEP97, CHD1L, CLBA1, CLCNKB, COL4A1, COMT, CORIN, CRELD2, CRY2, CTBP2, CTRB2, CYP2C9, CYP2R1, CYP2W1, DBP, DCUN1D4, DDR2, DNASE2, DPYSL4, DUSP11, FBLN1, FGFR3, GABRP,
GHITM, GNAT1, GPATCH8, HESX1, HSD17B10, HSPA13, IFNA2, IL15, IL6ST, INHBE, IQSEC3, ITCH, ITGB8, ITGBL1, JPT2, KAZN, KCNK7, KDSR, KHDC4, KIF15, LHCGR, LRP2, MAGOHB, MATCAP2, NR0B1,
NR0B2, OGT, OR7A5, PAN2, PDE4DIP, PGGT1B, PNKP, PPCDC, PSD4, RRN3, SCYL3, SERPINA6, SLC11A2, SNHG20, TCF20, TM4SF1, TMEM132A, TMEM267, TSPAN6

Down-regulated or lower (76):
- ABCF1 (ATP binding cassette subfamily F member 1)
- ACOX3 (acyl-CoA oxidase 3, pristanoyl)
- AFF1 (ALF transcription elongation factor 1)
- ALDH4A1 (aldehyde dehydrogenase 4 family member A1)
- APMAP (adipocyte plasma membrane associated protein)
- APOC1 (apolipoprotein C1)
- APOE (apolipoprotein E)
- ARPP19 (cAMP regulated phosphoprotein 19)
- ATXN2L (ataxin 2 like)
- BAD (BCL2 associated agonist of cell death)
- CACTIN (cactin, spliceosome C complex subunit)
- CALM1 (calmodulin 1)
- CAST (calpastatin)
- CATSPERZ (catsper channel auxiliary subunit zeta)
- CCL17 (C-C motif chemokine ligand 17)
- CCNC (cyclin C)
- CCND2 (cyclin D2)
- CDC14B (cell division cycle 14B)
- CHML (CHM like Rab escort protein)
- CHPF2 (chondroitin polymerizing factor 2)
- CLTB (clathrin light chain B)
- COL8A1 (collagen type VIII alpha 1 chain)
- DCAF11 (DDB1 and CUL4 associated factor 11)
- DHRS2 (dehydrogenase/reductase 2)
- DNAH17 (dynein axonemal heavy chain 17)
- DNAJC4 (DnaJ heat shock protein family (Hsp40) member C4)
- DNPH1 (2'-deoxynucleoside 5'-phosphate N-hydrolase 1)
- DPY19L2P2 (DPY19L2 pseudogene 2)
- DPYD (dihydropyrimidine dehydrogenase)
- ECE2 (endothelin converting enzyme 2)
- ENPP1 (ectonucleotide pyrophosphatase/phosphodiesterase 1)
- EPHX2 (epoxide hydrolase 2)
- ERBB2 (erb-b2 receptor tyrosine kinase 2)
- ESRP2 (epithelial splicing regulatory protein 2)
- FBN2 (fibrillin 2)
- FIRRM (FIGNL1 interacting regulator of recombination and mitosis)
- GRB10 (growth factor receptor bound protein 10)
- GTPBP3 (GTP binding protein 3, mitochondrial)
- HLA-DRA (major histocompatibility complex, class II, DR alpha)
- HMBS (hydroxymethylbilane synthase)
- HOXC5 (homeobox C5)
- IER3 (immediate early response 3)
- IGFBP1 (insulin like growth factor binding protein 1)
- IKBKE (inhibitor of nuclear factor kappa B kinase subunit epsilon)
- INKA2 (inka box actin regulator 2)
- KCNH6 (potassium voltage-gated channel subfamily H member 6)
- KNOP1 (lysine rich nucleolar protein 1)
- LLPH (LLP homolog, long-term synaptic facilitation factor)
- MAGEB2 (MAGE family member B2)
- MFNG (MFNG O-fucosylpeptide 3-beta-N-acetylglucosaminyltransferase)
- NAV2 (neuron navigator 2)
- NOP14-AS1 (NOP14 antisense RNA 1)
- NR2E3 (nuclear receptor subfamily 2 group E member 3)
- NR3C1 (nuclear receptor subfamily 3 group C member 1)
- NR3C2 (nuclear receptor subfamily 3 group C member 2)
- ODR4 (odr-4 GPCR localization factor homolog)
- PCMT1 (protein-L-isoaspartate (D-aspartate) O-methyltransferase)
- PSMC6 (proteasome 26S subunit, ATPase 6)
- PTPRC (protein tyrosine phosphatase receptor type C)
- PUM2 (pumilio RNA binding family member 2)
- PVR (PVR cell adhesion molecule)
- RAB27A (RAB27A, member RAS oncogene family)
- RALB (RAS like proto-oncogene B)
- SEC22B (SEC22 homolog B, vesicle trafficking protein)
- SENP6 (SUMO specific peptidase 6)
- SKIC2 (SKI2 subunit of superkiller complex)
- SLC25A16 (solute carrier family 25 member 16)
- SLC35F2 (solute carrier family 35 member F2)
- TCEA2 (transcription elongation factor A2)
- TMEM230 (transmembrane protein 230)
- TNFRSF21 (TNF receptor superfamily member 21)
- TNFRSF25 (TNF receptor superfamily member 25)
- TSLIG2 (tRNA splicing ligase complex subunit 2)
- VPS51 (VPS51 subunit of GARP complex)
- WASHC5 (WASH complex subunit 5)
- ZNF862 (zinc finger protein 862)
